Organism: Homo sapiens
Source: Enrichr library RNAseq Automatic GEO Signatures Human
Set type: genes differentially expressed between conditions of a GEO RNA-seq study

Up-regulated or higher (250):
PLCH1, ANKRD13D, RIPOR2, SLCO4C1, ZNF121, PKN3, RNF43, SH3BP1, KCNE3, ORC6, SAP25, SMPDL3B, PCTP, BIN2, SLC50A1, SHKBP1, MADD, EME1, MROH7, KCNK5, CEL, PLCG2, ZNF580, ATP8A1, CHRFAM7A,
CHD7, HCST, MAPK12, RHOH, RP11-206L10.2, SUSD3, SPINT2, JAK3, UIMC1, ANKRD22, RILPL2, PABPC1L, SCAMP2, ADRB2, HCAR3, SPI1, PADI4, MYO1G, MYLK4, TMED8, EGFL7, GIPC3, RP11-411B10.4, P2RX1, CCDC88B,
KIF18A, RNF208, PLCB2, KIAA1958, DERL3, NLRC3, ADGRL1, SFI1, TIPE1, FCHO1, PRMT2IP, TSC22D4, ARK2C, REC8, APOBEC3B, MGME1, SLC2A5, PNP, FRAT1, AOC1, GPR160, CBFA2T3, GBP5, CSRNP1, CYTL1,
C11orf21, GPSM3, WT1, DYNLT5, SPRY1, MYO15B, PBX2, MBD6, PDE1B, ACTMAP, NXF1, ZNF789, GLYATL1P1, RHOF, RECQL5, DIPK1B, HCAR2, HEXD, GBP4, ATP2A3, ZNF266, RINL, PTPN6, ZNF467, SLC17A9,
TENT5C, PLEKHO1, ZBED10P, ZBTB48, RUNX3, PECAM1, SH3GL1P3, ING5, FES, PRKCB, ORAI1, RP11-34P13.15, RASSF7, CPT1B, CHKA, HELB, CD48, MFNG, IL2RG, CD244, SWSAP1, PSMB9, ARID5A, FLI1, IL18,
PSRC1, UBA7, TEPSIN, MESP1, JUP, WASH6P, KRI1, MED28, ARHGAP25, HDAC10, TM7SF2, CD37, SEPTIN7P2, DMAP1, TPTEP1, AC105052.1, PPP1R35, NMNAT3, ATG4D, PABIR2, C21orf58, ASCL2, UNC13D, MYLIP, PPP1R15A,
SEC31B, TTC9, RP11-514P8.6, ADGRB1, GBGT1, TSPAN33, CENPT, CFAP119, TESPA1, ANXA13, ADAM28, ADAT2, RP11-192H23.4, NADSYN1, MYO1F, NFE2, ISYNA1, CYP1A2, MAML3, CD69, TIE1, WRNIP1, DOC2A, STXBP2, NUP62CL,
RSRP1, FOS, HLA-B, SRPK3, PDE6B, SLC37A4, AP1G2, ZNF230, EP400P1, RAB37, IGF2BP3, KHK, GRIK5, MGAT3, ARHGAP45, CDC42SE2, TMT1A, BST2, SLC29A2, TRIM11, AGAP6, RNF166, TNK2, PTBP2, CLK2,
ADAP1, MSH5, HBQ1, GTF3C5, ERICH1, CTD-2521M24.13, NBEAL2, CHST13, RFX2, ARRDC1, RGS1, ATF7IP2, SEMA4A, PNKD, PLEKHA8P1, SEMA4D, HOMEZ, R3HDM4, DENND3, IQGAP3, ZNF792, BCAM, ROBO3, RNF44, APOL3,
MOV10, LIN28A, CORO7, COL24A1, ITGAL, ASRGL1, LRCH4, SULT1A1, HACD4, TMEM86B, PATL2, FGD3, CFP, C12orf76, GNA15, CTSW, TSPAN32, PRR14, RPS6KL1, SNX20, RELT, TNFSF10, INPP5D, DOT1L, NFKBIA

Down-regulated or lower (250):
ADAMTSL1, AFF2, AIDA, ALCAM, ALDH1A3, ALDH1L2, AMOTL1, ANKH, ANKRD29, ANKRD50, ANTXR2, ARHGAP12, ARHGEF10, ARL1, ARMH4, ARSL, ASPH, B3GALNT1, B4GALT2, BACE1, BEND6, BLTP3B, BMPR1B, BNC1, C6orf120,
CAB39L, CASK, CBR3, CCDC170, CCL22, CD24, CD59, CDH4, CEP112, CFH, CILK1, CILP2, CLIC4, CLOCK, CNIH3, CNTNAP3, CNTNAP3B, COLEC12, COPS8, CPM, CPS1, CRK, CRLF1, CRTAP, CSNK1G3,
CTSO, CYBRD1, CYP2U1, DBN1, DCLK2, DLG2, DOCK1, DOCK9, DSTN, DTNA, DYNC2H1, EEA1, EEIG1, EFR3A, EHBP1, EML4, ENOX1, EPB41L5, EPDR1, EPHB4, EPS8, ERLEC1, ETV1, ETV5, EVC,
EXT2, EXTL3, FAM167A, FAM171B, FAM3C, FAM3C2P, FAT4, FEZ2, FGFR1, FHL1, FSBP, FZD1, FZD2, GALNT1, GALNT10, GAREM1, GPRASP2, GPRASP3, GTF2H5, GULP1, GXYLT2, HAPLN1, HDLBP, HECTD2, HHAT,
HKDC1, HLCS, KANK2, KAZALD1, KCNG1, KCNJ8, KCTD1, KIF13A, KLF12, KLF5, KLHL7, LAMA3, LIN7A, LINC02693, LNPK, LRFN3, LYPD1, MAGED1, MAP4K4, MAP9, MBNL2, MBTPS1, MBTPS2, MDFIC, MIA3,
MMP16, MOCOS, MORC4, MORN4, MOSPD1, MRC1, NAALADL2, NDFIP1, NEK11, NFE2L2, NFIX, NR1D2, NR3C1, NTNG1, NTRK3, NUDT11, NUDT4, NXPE3, OAT, OSBPL6, PABPC1P4, PALS1, PCDHB6, PCDHB7, PCDHGA10,
PCDHGA5, PCDHGA6, PCDHGB1, PCDHGB2, PCDHGB3, PCDHGB6, PCYOX1, PDE8A, PDGFD, PER3, PGM1, PLCD3, PLCE1, PLEKHA5, PLEKHF1, PLXNA2, PODNL1, PPP2R3A, PRDM16, PRDM5, PRNP, PRPH2, PSD3, PTGIS, PTPN13,
RAB2A, RAET1G, RASSF8, RASSF9, RBFOX2, RBM43, RBMS1, RBMS2, RCN1, REP15, REXO2, RGMA, ROBO1, RP11-295K3.1, RPS6KA2, RYK, S100A13, SCARA3, SEC31A, SERTAD4, SETBP1, SGMS2, SH2D4A, SH3RF1, SLC30A1,
SLC39A6, SLC6A9, SNED1, SNX18, SOCS5, SOX6, SOX9, SPATS2L, SPIN3, SPRED2, SPTLC3, SSPN, SYNE2, SYT1, TANC2, TBC1D16, TBC1D19, TCF7L2, TEF, THBS3, TLN2, TMEM150A, TMEM200A, TMEM204, TOX2,
TPD52L1, TRIM2, TSC22D1, TSPAN5, TSPAN7, TTC28, TWF1, TXNRD1, UBL3, UGGT2, UTRN, WASL, YIPF5, ZBTB41, ZBTB8A, ZC2HC1A, ZCCHC14, ZDHHC1, ZEB1, ZFHX4, ZFP37, ZFYVE9, ZHX2, ZHX3, ZNF827

Gene list: Cd34 Hspcs Co-Culture Myelodyplastic GSE119916 1
Study: GSE119916
